Organism: Homo sapiens
Source: Harmonizome dataset CMAP Signatures of Differentially Expressed Genes for Small Molecules
Set type: small molecule perturbation
Association: gene-small molecule associations by differential expression of gene following small molecule perturbation
Measurement: gene expression by microarray

Increased expression (96):
- ACSBG1 (acyl-CoA synthetase bubblegum family member 1)
- ADAMTS12 (ADAM metallopeptidase with thrombospondin type 1 motif 12)
- AFF1 (ALF transcription elongation factor 1)
- APBB2 (amyloid beta precursor protein binding family B member 2)
- ARNT (aryl hydrocarbon receptor nuclear translocator)
- AURKC (aurora kinase C)
- BMP4 (bone morphogenetic protein 4)
- BMP7 (bone morphogenetic protein 7)
- BTRC (beta-transducin repeat containing E3 ubiquitin protein ligase)
- C8B (complement C8 beta chain)
- CCT6B (chaperonin containing TCP1 subunit 6B)
- CD1A (CD1a molecule)
- CDK20 (cyclin dependent kinase 20)
- CFAP69 (cilia and flagella associated protein 69)
- CIZ1 (CDKN1A interacting zinc finger protein 1)
- CLPS (colipase)
- COL14A1 (collagen type XIV alpha 1 chain)
- CPLANE1 (ciliogenesis and planar polarity effector complex subunit 1)
- CRYGD (crystallin gamma D)
- CSPG4 (chondroitin sulfate proteoglycan 4)
- CYTH4 (cytohesin 4)
- DMC1 (DNA meiotic recombinase 1)
- DNAJC4 (DnaJ heat shock protein family (Hsp40) member C4)
- DPY19L1 (dpy-19 like C-mannosyltransferase 1)
- DVL2 (dishevelled segment polarity protein 2)
- EDIL3 (EGF like and discoidin domains 3)
- EFR3B (EFR3 homolog B)
- ELL2 (elongation factor for RNA polymerase II 2)
- FILIP1L (filamin A interacting protein 1 like)
- FLJ21369
- FOXD2 (forkhead box D2)
- FOXRED2 (FAD dependent oxidoreductase domain containing 2)
- FUT6 (fucosyltransferase 6)
- GAD2 (glutamate decarboxylase 2)
- GATA3 (GATA binding protein 3)
- GNG7 (G protein subunit gamma 7)
- HLCS (holocarboxylase synthetase)
- HPX (hemopexin)
- HTR1F (5-hydroxytryptamine receptor 1F)
- INE1 (inactivation escape 1)
- ISG20L2 (interferon stimulated exonuclease gene 20 like 2)
- ITGB1BP2 (integrin subunit beta 1 binding protein 2)
- KCNF1 (potassium voltage-gated channel modifier subfamily F member 1)
- KCNH2 (potassium voltage-gated channel subfamily H member 2)
- KCNH6 (potassium voltage-gated channel subfamily H member 6)
- KISS1 (KiSS-1 metastasis suppressor)
- LILRA6 (leukocyte immunoglobulin like receptor A6)
- LOC100131532 (uncharacterized LOC100131532)
- LRRFIP1 (LRR binding FLII interacting protein 1)
- MECOM (MDS1 and EVI1 complex locus)
- MED25 (mediator complex subunit 25)
- MED28 (mediator complex subunit 28)
- MEF2C (myocyte enhancer factor 2C)
- MLXIP (MLX interacting protein)
- MUC8 (mucin 8)
- NEIL1 (nei like DNA glycosylase 1)
- NOP16 (NOP16 nucleolar protein)
- NUDT18 (nudix hydrolase 18)
- OMG (oligodendrocyte myelin glycoprotein)
- OR52A1 (olfactory receptor family 52 subfamily A member 1)
- OR7C1 (olfactory receptor family 7 subfamily C member 1)
- PARP3 (poly(ADP-ribose) polymerase family member 3)
- PKD1L1-AS1 (PKD1L1 antisense RNA 1)
- PLXND1 (plexin D1)
- PRB4 (proline rich protein BstNI subfamily 4)
- PRIM2 (DNA primase subunit 2)
- PTGDS (prostaglandin D2 synthase)
- PTPN21 (protein tyrosine phosphatase non-receptor type 21)
- RABEP2 (rabaptin, RAB GTPase binding effector protein 2)
- RAD23B (RAD23 nucleotide excision repair protein B)
- RBPMS (RNA binding protein, mRNA processing factor)
- RCN3 (reticulocalbin 3)
- RHBDD3 (rhomboid domain containing 3)
- SHISAL1 (shisa like 1)
- SKIL (SKI like proto-oncogene)
- SLC25A21 (solute carrier family 25 member 21)
- SLC7A8 (solute carrier family 7 member 8)
- SLCO1A2 (solute carrier organic anion transporter family member 1A2)
- SMARCD1 (SWI/SNF related BAF chromatin remodeling complex subunit D1)
- SMIM14 (small integral membrane protein 14)
- SPACA9 (sperm acrosome associated 9)
- SRD5A2 (steroid 5 alpha-reductase 2)
- TAGLN3 (transgelin 3)
- TNFSF10 (TNF superfamily member 10)
- TRANK1 (tetratricopeptide repeat and ankyrin repeat containing 1)
- TTLL1 (TTL family tubulin polyglutamylase complex subunit L1)
- TUBA3C (tubulin alpha 3c)
- TYMS (thymidylate synthetase)
- USP22 (ubiquitin specific peptidase 22)
- VAC14 (VAC14 component of PIKFYVE complex)
- VCX2 (variable charge X-linked 2)
- WRNIP1 (WRN helicase interacting protein 1)
- XYLB (xylulokinase)
- ZFYVE9 (zinc finger FYVE-type containing 9)
- ZNF137P (zinc finger protein 137, pseudogene)
- ZNF224 (zinc finger protein 224)

Decreased expression (99):
ANXA2P1 ARHGAP10 ARHGEF1 ARHGEF17 ASAP3 C5 CCNT1 CDKL3 CHST8 CINP CORO1A CORO2A CWC25 DDN DENND4A EHF EPPK1 ERN2 FAM204A FAM53B FGF13 FKBP10 FUT1 GIT1 GNAZ
GPATCH2L GPR19 GPR3 GRTP1 GTF2I H1-3 H2AC14 H3C2 H3C3 IFI35 IFI44L IL17RA IL4R JAM3 KLC2 LAMC3 LHPP LINS1 LOC257152 LRRK1 LYL1 MACO1 METTL25B MRNIP MRPL44
MVP MYO1D MYO1F NALF1 NCBP3 NEK11 NHLRC2 NPM3 NT5M OR7E156P OSR2 PC PDE12 PDGFRL PDLIM2 PHEX PLCD1 PLD3 PODXL2 PRAMEF11 RAD54L2 RGCC RGS17 SDC3 SETBP1
SLC12A8 SLC43A1 SRGAP2 SSBP3 STBD1 STRN SULT2B1 TAF15 TAF4B TMEM53 TNS2 TRAF2 TRAPPC14 TRPM4 TRPV6 ZBTB6 ZNF350 ZNF358 ZNF574 ZNF668 ZNF76 ZNF767P ZNF768 ZNF778

Gene set: cinoxacin-5783
